LJP005 A549 24H-GSK-690693-10
Homo sapiens, Enrichr library LINCS L1000 Chem Pert

Set type: genes differentially expressed after treatment with a drug or compound
Resource: https://clue.io/

Up-regulated or higher (87):
ABHD4, ABLIM1, ADGRG2, ADRB2, ALCAM, ANXA3, ANXA4, BEX3, BIRC3, CDKN1C, CFB, CHI3L2, CLU, COL1A1, COL4A1, COL4A2, CYFIP2, CYP4B1, DCN, DDAH2, DEPP1, DUSP1, EFEMP1, EGFR, FABP3,
FADS3, FOLR1, FOXO4, FSTL3, GADD45B, GATA3, GDPD5, GLS, GPRC5B, HLA-B, HMOX1, HSPB8, IFI27, IFI6, IGFBP7, IL32, IRS2, ISG15, ITGAV, ITPR3, JUN, KLF6, LBH, LGALS3BP, LYN,
MAF, MAOA, MATN2, MGLL, MTMR11, MYBPC1, N4BP2L1, NDRG1, NEBL, NEDD9, NUPR1, OPTN, PALLD, PALMD, PAM, PDZK1IP1, PHYH, PIEZO2, PIK3IP1, PNRC1, PRUNE2, PSMB8, RETREG1, RHOQ, RRAS,
SERPINE1, SOD2, SOX4, STXBP2, SULT1A1, SYNPO, TAPBP, TNFSF10, TNNT1, TUBA1A, VAT1, VNN1

Down-regulated or lower (60):
CEMIP PTGS2 AGR2 PHGDH ITGA4 CDC6 FKBP14 PRPF4 CEACAM6 NEK2 IGFBP5 CEACAM1 SLC7A11 DDX10 TNC HBD RGS2 SPRY2 CDC25A HOXB6 LMAN1 DKK1 SDC1 FOSL1 EMP1
HOXB2 PAK1 CDC20 CRISP3 ADORA2B SELENBP1 DLEU1 HLA-DQB1 DUSP6 AQP3 AURKA TRIM2 DUSP4 NDC1 PHLDA1 CEP15 NETO2 HES1 SLC20A1 CTSZ KRT13 CXADR MAL PDE4B TMEM158
RRM2 MMP12 NT5E SPRR3 STEAP1 TPRKB LEF1 NRN1 SCGB1D2 NR4A2
